# chlorphenamine-2055

Organism: Homo sapiens
Source: Enrichr library Old CMAP
Set type: genes differentially expressed after treatment with a drug or compound
Resource: http://www.broadinstitute.org/cmap/

Up-regulated or higher (100):
AIF1 ALDH7A1 ANGPT2 APOE BAIAP3 BAX BAZ1B BMP7 BTG4 CACNA1I CALCA CALD1 CAPN6 CD40 CDKN1C CEACAM1 CHRNB1 CORO2A COX6A2 CSF1 CYB5R2 EDAR EGFR EIF1 EPYC
ERN2 ETNK2 GNA14 GNAO1 GPR17 HCG2P7 HES2 HOXA7 HSPA6 IAPP IGF1R IGL IQCE IRAG2 ITGB1 KCNJ5 KLHL22 KLHL28 LOC100288178 LTC4S LY96 MAF MAK MAP3K12 MINK1
MLX MSL3 MSR1 MTHFD2L MTRF1L MTSS2 NAB2 NEK3 NFKB2 NOP16 OR7E47P OSBP2 OSR2 PCDH12 PEX5L POLL PPP1R3D PRKAR1B PRSS12 PTPN2 PTPRA RAB11FIP3 RBMS2 RFX2 RPL35A
RPS4Y1 RRAGD RTF1 SIKE1 SLC22A13 SPPL2B STUM TENM4 TFAP4 TMEM120B TP53TG5 TRPC4 TRPM1 TSBP1 TTC38 TXNRD3 UBASH3A VPS13A VTN WDR4 ZBTB7A ZMYM5 ZMYND8 ZNF223 ZNF675

Down-regulated or lower (100):
TBL1XR1, NAA16, WDR76, XPA, DYNC2H1, ACTR8, LOC220594, ZNF264, DCTN4, KIF13B, HSPB8, ECM1, IRF2, CAMK1, PLCB3, SYNJ2BP, GRWD1, MCRS1, SLC16A2, LGALS3BP, CUEDC1, TSKU, TRIM21, ME3, PHLDA3,
BRIP1, MYO1E, CLDN4, MECR, NRSN2, PRPF39, LSM6, TMEM268, SCYL2, LIAS, CCDC88C, CWC25, TAF15, PIM2, IPPK, DIXDC1, SGPP1, ZNF107, NUTF2, CEP85, TOR3A, COCH, SLC39A7, ENTPD3, CEMIP2,
SKI, PRICKLE3, MRGBP, NME6, SELENOP, RMND1, ZNF134, ITPKB, GLT8D2, GCC1, TTC17, IL7R, GRPR, FIG4, CNTNAP1, PTPN9, NEDD4, MOGS, MATCAP2, HEATR6, BCAS3, MXD3, LRRC8E, EDN1, ERCC8,
PLCD1, PSAT1, NADSYN1, KPNA4, GSAP, TP53BP2, SLC25A15, MOSPD3, METTL8, ZSCAN16, C11orf71, GLDC, NFE2L3, F8, FABP4, RUSC2, EML4, H2BC6, COQ4, H2BC4, TCTN2, STK16, SIRT2, PDLIM2, ITGB2
